Organism: Homo sapiens
Source: Enrichr library LINCS L1000 Chem Pert
Set type: genes differentially expressed after treatment with a drug or compound
Resource: https://clue.io/

Up-regulated or higher (142):
- CHMP6 (charged multivesicular body protein 6)
- PIK3C3 (phosphatidylinositol 3-kinase catalytic subunit type 3)
- MELK (maternal embryonic leucine zipper kinase)
- ERG (ETS transcription factor ERG)
- SUB1 (SUB1 regulator of transcription)
- KLF9 (KLF transcription factor 9)
- CIAO3 (cytosolic iron-sulfur assembly component 3)
- DNAAF2 (dynein axonemal assembly factor 2)
- ZNF10 (zinc finger protein 10)
- MYOZ2 (myozenin 2)
- RFC2 (replication factor C subunit 2)
- ABRAXAS2 (abraxas 2, BRISC complex subunit)
- AGRN (agrin)
- ARHGAP33 (Rho GTPase activating protein 33)
- ZC3H7B (zinc finger CCCH-type containing 7B)
- ERLIN1 (ER lipid raft associated 1)
- PRCP (prolylcarboxypeptidase)
- CCND2 (cyclin D2)
- AK2 (adenylate kinase 2)
- AMDHD2 (amidohydrolase domain containing 2)
- REG1CP (regenerating family member 1 gamma, pseudogene)
- APOO (apolipoprotein O)
- NPTN (neuroplastin)
- AURKA (aurora kinase A)
- ARL6IP1 (ARL6 interacting reticulophagy regulator 1)
- SLC35A1 (solute carrier family 35 member A1)
- BAP1 (BRCA1 associated deubiquitinase 1)
- RAD50 (RAD50 double strand break repair protein)
- VAMP2 (vesicle associated membrane protein 2)
- ANGPTL2 (angiopoietin like 2)
- KLHL21 (kelch like family member 21)
- HEMK1 (HemK methyltransferase 1, mitochondrial release factors N(5)-glutamine)
- EED (embryonic ectoderm development)
- SPEN (spen family transcriptional repressor)
- MTHFD2 (methylenetetrahydrofolate dehydrogenase (NADP+ dependent) 2, methenyltetrahydrofolate cyclohydrolase)
- CCR9 (C-C motif chemokine receptor 9)
- NFIB (nuclear factor I B)
- LOC644450
- ANKRD36BP2 (ankyrin repeat domain 36B pseudogene 2)
- SYK (spleen associated tyrosine kinase)
- BCAN (brevican)
- HEATR1 (HEAT repeat containing 1)
- PLCB3 (phospholipase C beta 3)
- NOP16 (NOP16 nucleolar protein)
- C11orf71 (chromosome 11 open reading frame 71)
- DSN1 (DSN1 component of MIS12 kinetochore complex)
- SLC27A3 (solute carrier family 27 member 3)
- CD44 (CD44 molecule (IN blood group))
- GPR107 (G protein-coupled receptor 107)
- RITA1 (RBPJ interacting and tubulin associated 1)
- UTP14A (UTP14A small subunit processome component)
- EN1 (engrailed homeobox 1)
- CR2 (complement C3d receptor 2)
- OR10H2 (olfactory receptor family 10 subfamily H member 2)
- IGHM (immunoglobulin heavy constant mu)
- UBE2C (ubiquitin conjugating enzyme E2 C)
- HNF4G (hepatocyte nuclear factor 4 gamma)
- CALM3 (calmodulin 3)
- GTPBP1 (GTP binding protein 1)
- SMNDC1 (survival motor neuron domain containing 1)
- ITM2B (integral membrane protein 2B)
- AGBL5 (AGBL carboxypeptidase 5)
- BBX (BBX high mobility group box domain containing)
- BSPRY (B-box and SPRY domain containing)
- HSP90B1 (heat shock protein 90 beta family member 1)
- TAF1A (TATA-box binding protein associated factor, RNA polymerase I subunit A)
- CD93 (CD93 molecule)
- APPBP2 (amyloid beta precursor protein binding protein 2)
- PCMT1 (protein-L-isoaspartate (D-aspartate) O-methyltransferase)
- LAP3 (leucine aminopeptidase 3)
- KLC2 (kinesin light chain 2)
- ADH5 (alcohol dehydrogenase 5 (class III), chi polypeptide)
- HOXD1 (homeobox D1)
- EIF2B3 (eukaryotic translation initiation factor 2B subunit gamma)
- ESR1 (estrogen receptor 1)
- NREP (neuronal regeneration related protein)
- AP2S1 (adaptor related protein complex 2 subunit sigma 1)
- YJU2 (YJU2 splicing factor homolog)
- PHGDH (phosphoglycerate dehydrogenase)
- VPS26C (VPS26 endosomal protein sorting factor C)
- CDC5L (cell division cycle 5 like)
- KLHL26 (kelch like family member 26)
- PTK2B (protein tyrosine kinase 2 beta)
- CCL25 (C-C motif chemokine ligand 25)
- CDC40 (cell division cycle 40)
- GPR22 (G protein-coupled receptor 22)
- CHI3L1 (chitinase 3 like 1)
- FN1 (fibronectin 1)
- EDA (ectodysplasin A)
- BCLAF1 (BCL2 associated transcription factor 1)
- CORO1A (coronin 1A)
- CCDC59 (coiled-coil domain containing 59)
- TRIM13 (tripartite motif containing 13)
- DTNB (dystrobrevin beta)
- APC2 (APC regulator of Wnt signaling pathway 2)
- GABRB3 (gamma-aminobutyric acid type A receptor subunit beta3)
- GLP2R (glucagon like peptide 2 receptor)
- ELAVL1 (ELAV like RNA binding protein 1)
- GPAA1 (glycosylphosphatidylinositol anchor attachment 1)
- ACTG1 (actin gamma 1)
- DTL (denticleless E3 ubiquitin protein ligase adapter)
- RHOV (ras homolog family member V)
- AMT (aminomethyltransferase)
- AMZ2 (archaelysin family metallopeptidase 2)
- NR0B2 (nuclear receptor subfamily 0 group B member 2)
- DUSP5 (dual specificity phosphatase 5)
- NUDT21 (nudix hydrolase 21)
- JPT2 (Jupiter microtubule associated homolog 2)
- TLCD3A (TLC domain containing 3A)
- NR4A3 (nuclear receptor subfamily 4 group A member 3)
- ATG13 (autophagy related 13)
- ITGB1 (integrin subunit beta 1)
- CTF1 (cardiotrophin 1)
- ELOVL2 (ELOVL fatty acid elongase 2)
- ASRGL1 (asparaginase and isoaspartyl peptidase 1)
- ZNF586 (zinc finger protein 586)
- ARHGAP35 (Rho GTPase activating protein 35)
- AASS (aminoadipate-semialdehyde synthase)
- KXD1 (KxDL motif containing 1)
- HTATSF1 (HIV-1 Tat specific factor 1)
- MTERF3 (mitochondrial transcription termination factor 3)
- CDHR1 (cadherin related family member 1)
- EDEM3 (ER degradation enhancing alpha-mannosidase like protein 3)
- SIRT3 (sirtuin 3)
- DMPK (DM1 protein kinase)
- TAF4 (TATA-box binding protein associated factor 4)
- CYLD (CYLD lysine 63 deubiquitinase)
- HSPH1 (heat shock protein family H (Hsp110) member 1)
- DICER1 (dicer 1, ribonuclease III)
- FOXC2 (forkhead box C2)
- APEH (acylaminoacyl-peptide hydrolase)
- KAZN (kazrin, periplakin interacting protein)
- ZKSCAN5 (zinc finger with KRAB and SCAN domains 5)
- DYNLT1 (dynein light chain Tctex-type 1)
- ADCY2 (adenylate cyclase 2)
- NUSAP1 (nucleolar and spindle associated protein 1)
- NR0B1 (nuclear receptor subfamily 0 group B member 1)
- ATP2B2 (ATPase plasma membrane Ca2+ transporting 2)
- NABP1 (nucleic acid binding protein 1)
- C5 (complement C5)
- TADA3 (transcriptional adaptor 3)
- WASHC3 (WASH complex subunit 3)

Down-regulated or lower (89):
FPGT, ATRX, CCR4, EPS8L1, COPB2, FBP2, HIVEP2, DCAF11, SPAG7, TOR1AIP1, CDC25A, PTGDR, BRCA2, DCPS, TMEM109, ENPP4, FOXG1, ASCL1, COL11A1, CD177, LPGAT1, ECEL1, FFAR2, AICDA, MAPKBP1,
AOX1, PGM1, CDK10, ADAM28, KCNJ12, BICD2, FAF1, CSNK2A1, CDC25C, ACAT1, APRT, PUM2, HILPDA, PPIA, EHBP1, ZNF821, ASAP3, EPRS1, IL12A, CAPN10, NUDT18, RLBP1, TCF12, BMP7, FZD9,
PTK2, ARID3B, HAND2, PPFIBP2, IL6, KRIT1, ARSL, DDB2, ELK4, BNIP3L, ZNF148, HCN2, DUSP6, HGF, OXA1L, NPR2, ALDH1B1, NALF2, TACC2, APOC4, CD63, COCH, DNAJC6, NAV2, GNB1,
DYNLL1, LOC1720, AP3S2, TAT, VAV3, CCDC33, COPS7B, TM4SF1, QKI, FZR1, ABCA6, CHL1, BMP1, PFKL

Gene list: CPC006 NCIH1694 6H-BRD-K92317137-10.0
